Set: CPC010 HCC515 6H-BRD-K05331696-10.0
Species: Homo sapiens
Database: Enrichr library LINCS L1000 Chem Pert
Set type: genes differentially expressed after treatment with a drug or compound
Resource: https://clue.io/

Up-regulated or higher (67):
EEF1D, BRCA2, PLXNA1, RITA1, EP300, ANKRD12, ERAP1, ASRGL1, HNF4G, PTK2B, TMEM258, SYNGR3, ERGIC3, MAP2K4, CLN3, ALDH9A1, IGHM, DNAJC22, ERLIN1, PGM1, CAPZA2, SOX11, KIF18B, APOB, EDA2R,
DNAJC9, HEBP1, DTL, MELK, SNHG20, ATP4A, CDHR1, DICER1, ALDOB, ATP6V0C, CASKIN2, ABCA1, HLTF, CEP97, NABP1, PHGDH, BSPRY, ALDOA, CLEC1B, AMT, ARL6IP1, CGGBP1, PRR5, UTP14A, BCLAF1,
RPL18, KIAA0753, ATP2B3, HSP90B1, ZNF586, BNC2, ADCY2, SLC22A1, SH3BP5, ASGR2, CD81, SMC1A, C11ORF48, HSPH1, AMZ2, HLF, POLD4

Down-regulated or lower (45):
- COL4A3 (collagen type IV alpha 3 chain)
- DIDO1 (death inducer-obliterator 1)
- BMAL1 (basic helix-loop-helix ARNT like 1)
- NAV2 (neuron navigator 2)
- CUL4B (cullin 4B)
- ABR (ABR activator of RhoGEF and GTPase)
- DCP1A (decapping mRNA 1A)
- CDC14B (cell division cycle 14B)
- CACNB1 (calcium voltage-gated channel auxiliary subunit beta 1)
- RPP38 (ribonuclease P/MRP subunit p38)
- BLOC1S1 (biogenesis of lysosomal organelles complex 1 subunit 1)
- HOXB8 (homeobox B8)
- GAPDH (glyceraldehyde-3-phosphate dehydrogenase)
- CCDC40 (coiled-coil domain 40 molecular ruler complex subunit)
- COPS8 (COP9 signalosome subunit 8)
- IL1R1 (interleukin 1 receptor type 1)
- COX7C (cytochrome c oxidase subunit 7C)
- BIRC5 (baculoviral IAP repeat containing 5)
- DPT (dermatopontin)
- ADAR (adenosine deaminase RNA specific)
- LINC00574 (long independently transcribed non-coding RNA 574)
- BLNK (B cell linker)
- NSUN5 (NOP2/Sun RNA methyltransferase 5)
- PIGF (phosphatidylinositol glycan anchor biosynthesis class F)
- COPS7B (COP9 signalosome subunit 7B)
- BBIP1 (BBSome interacting protein 1)
- CTTN (cortactin)
- L1CAM (L1 cell adhesion molecule)
- NPHP4 (nephrocystin 4)
- PTPRC (protein tyrosine phosphatase receptor type C)
- RRN3 (RNA polymerase I transcription factor RRN3)
- NPAS2 (neuronal PAS domain protein 2)
- DGCR6L (DiGeorge syndrome critical region gene 6 like)
- HESX1 (HESX homeobox 1)
- KLHL26 (kelch like family member 26)
- CAPNS1 (calpain small subunit 1)
- GOLGA1 (golgin A1)
- CDC42BPA (CDC42 binding protein kinase alpha)
- AFF1 (ALF transcription elongation factor 1)
- DOCK6 (dedicator of cytokinesis 6)
- CCDC33 (coiled-coil domain containing 33)
- AOX1 (aldehyde oxidase 1)
- CASP6 (caspase 6)
- ETF1 (eukaryotic translation termination factor 1)
- HUNK (hormonally up-regulated Neu-associated kinase)
